# Larotrectinib_SNU-423

Organism: Homo sapiens
Source: Harmonizome dataset Tahoe Therapeutics Tahoe 100M Perturbation Atlas
Set type: drug perturbation
Association: gene-drug perturbation associations by differential expression of gene following drug perturbation
Measurement: gene expression by RNA-seq

Larotrectinib perturbation in SNU-423 cell line (Tahoe Therapeutics)

Increased expression (100):
AKAP12, BNIP3, VCL, IGFBP3, EGR1, MYH9, NDRG1, IFIT3, ITGA3, IQCJ-SCHIP1, FRMD4A, MSN, VCAN, CD44, HDAC9, PHLDA1, GPC6, LDHA, KCNMA1, TGM2, FTH1, ABCA1, APLP2, ETS1, COL6A3,
SEPTIN9, GOLGB1, VEGFA, MAGI2, P4HB, ASPH, DCBLD2, HSP90AB1, NAV1, PPFIBP1, STC2, IFIT2, SPTBN1, HLA-E, TRIM55, SOX9, RAB7A, TLN1, LRRFIP1, PPARD, ENO1, BCAR3, SLC8A1, PDE10A, ABL2,
WWTR1, PITPNC1, TIMP2, LOXL2, EPAS1, VMP1, ERRFI1, EEF1A1, LAMC1, IFIT1, MYO1E, GRIN2A, LGALS3BP, TFPI, PSD3, LIMA1, ITGA2, PALM2AKAP2, NCOR2, ZSWIM6, PLIN2, AGAP1, PLOD2, GFPT2, ZMIZ1,
FBXL7, EIF2AK2, IER2, PDLIM5, UACA, P3H2, RAD51B, EVC, ZHX2, PRKCE, ARFGEF3, PDIA3, RHBDF2, IRAK2, RAB5B, HSPA8, SHISA5, ADAMTS14, SLC2A1, NTN4, ZNF608, PPP1R15A, C6orf62, MYO10, HIVEP3

Decreased expression (100):
SOD2, NAMPT, GAPDH, TPT1, TMSB10, IER3, AHNAK, FN1, UGCG, VIM, KYNU, HIF1A, RPS24, PGK1, NAP1L1, FNDC3B, WSB1, HLA-B, CADM1, MARCKS, HSPA5, BASP1, PABPC1, WTAP, ZFAND3,
PTMA, RBM39, FTL, MT2A, TUBB, ATP13A3, UBC, ACTG1, RPS21, ZMYND8, P4HA2, TMSB4X, GNAS, RPLP0, PAPPA, COL1A1, HLA-A, THBS1, RPL36A, RPS4X, PHLDB2, EIF1, KDM3A, PNISR, TMEM123,
RPL35A, ARL6IP1, RPS8, EDIL3, RPS23, RPL23, RPL32, NUCKS1, ADM, RPLP2, NPEPPS, NHS, RPL9, ATP2B1, RPL19, SNX9, RPL12, ARID5B, SRGN, RAB1A, RPS3, PTBP3, ANKRD28, EIF4A1, RPL26,
INHBA, CANX, ACSL4, RPL37A, ZFP36L1, RPS19, DEK, FUT8, OGA, RPS10, MAP3K5, ELL2, COL1A2, SPAG9, TFG, ATRX, NT5C2, USP9X, TOP2A, TKT, UBE2E1, MARCHF6, NRP1, GOLGA4, LAMP2
